Organism: Homo sapiens
Source: Harmonizome dataset Carcinogenome Chemical Perturbation Carcinogenicity Signatures
Set type: small molecule perturbation
Association: gene-small molecule perturbation associations by differential expression of gene following small molecule perturbation
Measurement: gene expression by L1000 assay

Increased expression (13):
SPAG4 PPP1R13B HBA1 HBB ACAA1 RPS6KA1 MINDY1 STAMBP TLCD3A RXYLT1 TENT5C TIMM22 DEFA3

Decreased expression (12):
SMNDC1, TARBP1, CD44, WASHC4, CD81, SGK1, NT5DC2, STK25, NT5DC3, KRT14, SPINK2, CAPN10

Gene set: CRCGN015_MCF10A.TP53.M_24H:J14
n-nitrosodiethylamine 33.43 um perturbation at 24 h in MCF10A.TP53.M (Carcinogenome)
